Baf Yields Intra-Complex Lethalities GSE108388 8
Homo sapiens, Enrichr library RNAseq Automatic GEO Signatures Human

Study: GSE108388
Set type: genes differentially expressed between conditions of a GEO RNA-seq study

Up-regulated or higher (250):
ABCC6P1, ABCC8, ADAMTS15, ADRA2A, AK7, AKR1C3, ALDH1A3, ALG1L1P, ALX4, APOBEC3C, APOC1, ARRB1, AS3MT, ASAP3, ASMTL, ATAD1, ATP1B2, ATP5MC2, BACC1, BST1, C1R, C3orf52, CACNG7, CAMKV, CCNB1IP1,
CD24, CD302, CDC20B, CDCA7L, CDK18, CDK3, CDK5R2, CDR1, CDYL, CELF5, CELSR2, CELSR3, CHST13, CHST8, CIRBP, CLMP, COL18A1, COL6A1, COL6A2, COL9A1, CORO7, COTL1, CRAT, CREB3L4, CRLF1,
CSMD1, CSPG4, CSRP1, CTB-63M22.1, CTNND1, CXXC5, DDX28, DIPK1B, DPY19L1P1, EBF1, ECH1, EFHC2, EFHD1, EFNB3, EHD2, ELOVL6, EMC2, EPHB6, EPOR, ESRRG, ESX1, ETS1, EXOSC7, FAAP100, FAM53A,
FAM53B, FBLN1, FBN3, FBXL16, FLNC, FMN2, FNDC5, FRMPD3, FXYD5, FXYD7, GABRB3, GALNT12, GCK, GDF7, GJA3, GOLIM4, GPHN, GPR68, GPX1, HCN2, HNMT, HNRNPA1L2, HOXB13, HOXB6, HOXD11,
ICAM1, IFI27L2, IL10RA, IL17D, INPP1, INTS1, IQGAP2, ISOC2, ITGB4, JAK3, JARID2, KANK3, KCND2, KIF13B, KIF3C, KLHL29, LFNG, LIN28A, LRRC20, LRRC3, LRRC75B, LRRIQ1, MANEA, MEIS3, MGAT4C,
MGAT5B, MGMT, MOB3B, MRPS18A, MUM1, MYOM1, MYRIP, NCR3LG1, NDC80, NEK3, NEXN, NFASC, NFATC4, NIPSNAP1, NKAIN1, NOMO1, NOS2, NOTCH3, NOTUM, NPAS1, NPTX2, NPW, NTPCR, NUDT8, OARD1,
OBSCN, OBSL1, ORAI3, OTULINL, PANX2, PAPSS2, PARP3, PCBP3, PCCB, PCDH1, PCDH7, PCDHGA1, PCIF1, PDLIM2, PFKL, PHF21B, PIGS, PLAU, PLBD2, PLCXD1, PLEKHA4, PLEKHD1, PLPPR3, PLTP, PLXND1,
PMS2P10, POU4F1, POU5F1, PPCDC, PPP2R5D, PRIM1, PRTG, PSKH1, PTP4A3, PTPRS, PXDC1, RADX, RASIP1, RET, RIMKLA, RNF157, ROBO3, ROR2, RP11-455G16.1, RP11-490G8.1, RTL6, RTN2, RUMY3, SALL1, SCAMP5,
SDK1, SELENOM, SERINC5, SH3KBP1, SH3PXD2B, SHISA3, SIM2, SLC16A3, SLC17A9, SLC1A6, SLC25A13, SLC33A2, SLC37A2, SLC4A11, SLC7A3, SLC8B1, SMIM43, SPAG7, SPTLC1P1, ST18, ST8SIA4, ST8SIA5, STK4, TACC2, TDO2,
TEAD2, TFAP2A, TMEM256, TMT1B, TRAM1L1, TRIM9, TRPM4, TUBBP10, TUNAR, UAP1, UNC13A, UTRN, VSTM2L, WNT11, XYLT2, ZBTB22, ZC3H10, ZC3H11B, ZDHHC14, ZFP90, ZHX2, ZNF157, ZNF440, ZNF518B, ZSWIM4

Down-regulated or lower (250):
KIAA0040, AKNAD1, FBXL17, TSPAN13, IFI16, TPD52L1, AC074141.3, SYT11, UPK3BL1, SETD7, S100A10, BABAM1, FUZ, SLC44A3, PRSS35, MRPL34, ENG, FCGRT, CADPS, PABPC4L, CDH6, CSRNP3, LHX1, TMOD1, AKAP10,
LMNA, TCEAL9, NOC3L, NACAD, FAM13C, ZNF544, MRPS6, CDK14, MLIP, KLRK1, ZNF283, CD44, FBXO17, HERC5, SLAIN1, STXBP5, SYK, AC016577.1, CNR1, PDZRN3, SGCD, MYH3, ISL2, MCC, GTF2B,
ENO1P4, RPP30, EFEMP1, H2BC19P, HACD4, ACTL8, SAMD5, AGAP10P, BTBD3, JMJD6, OTUD6B, FASTKD2, COL14A1, SPEF2, PTPN3, TMTC3, COL17A1, TPTEP1, ADAMTS12, ACADL, ABCB6, GUCY1A1, SVIP, HSPH1, XXBAC-BCX105G6.12,
MLF1, EXPH5, ZNF214, ME1, RRAGD, OLFM3, CXXC1, SHISA2, NMNAT2, PLCE1, PGM5, ZDHHC8BP, ARFGEF3, UNC79, PLAAT4, ALG2, DNAJC25, ETFA, DGKE, PPP2R2A, ZNF37A, CHMP4C, C21orf91, SH3BP5, GCA,
SCN9A, CERS6, CICP27, PLCB4, TBCA, ARHGAP42, CALD1, DIRC3, PRR5L, HCLS1, SLC12A3, BHLHE41, BNC1, COL4A4, PTPRE, CCNE2, TRIM32, RSPH10B2, ZNF788P, SYBU, CHFR, TNMD, MFAP2, MT1X, PRSS12,
PPP1R3G, SGCE, KCNE4, CSNK1G1, COL19A1, CHORDC1, MALRD1, F10, EPCAM, CDC42EP4, PRRX1, FER, SRPX2, COL11A1, TPM1, HERC6, PAQR3, HOXC8, LGALSL, KCNE2, VCAM1, TNFRSF21, MBD1, CD59, CHN2,
KCNJ3, CNTN1, PAK6, IGFBP5, TWF1, B4GALT6, FHIT, MYBPC1, NAV1, TDRD7, MEF2C, ECM2, ANXA2, RPL17-C18orf32, DLC1, PLAAT5, COL4A5, TPM2, FAM111B, CNN3, TCEAL8, SLC39A8, KTN1, SCIN, ZWINT,
FOXD3, CEP55, IFIH1, VIT, MGARP, TXNL4B, FERMT2, SATB1, ZNF660, MRPL39, RPA4, NOG, EPB41L3, CHML, PIPOX, PXDN, CRIM1, CCDC50, DIO2, SNTB2, KIFAP3, RPS3A, EGLN3, ANKRD20A17P, BTG3,
EXT2, SLC5A3, FOSL2, PLEKHG4B, SH2D4A, RP11-15G8.1, KCND3, AL365181.1, TAFA5, TMEM47, MS4A2, KITLG, SOX6, CHPT1, SPAG1, SLC8A1, RP11-49K24.6, EIF1AD, PHACTR2, HSPBAP1, OAS2, MAGEH1, POF1B, CADM1, PPP2R2B,
SCHIP1, EXOG, UBE2A, GADL1, COL3A1, UCHL1, THBS2, TRIML2, DDR2, SDC2, UFM1, ESCO2, PPP1R3C, NT5C2, SGMS1, BCHE, PARM1, KIRREL1, KLHL13, FOLH1, ZNF548, CGREF1, F3, GRHL1, TUBE1
